CPC006 HEPG2 6H-pp-110-22.2
Homo sapiens, Enrichr library LINCS L1000 Chem Pert

Set type: genes differentially expressed after treatment with a drug or compound
Resource: https://clue.io/

Up-regulated or higher (34):
ADCY3, ADCY9, ANK2, APRT, ARFGEF1, ASAP2, BET1, CA3, CD3E, CLEC4A, CLEC7A, CLIP1, CLOCK, COCH, CUL5, CUL9, DDB2, DMRT1, EBP, ENTREP3, FAM13B, GLRX, GREM2, GRIK1, HSPA1L,
IFNGR1, IFT81, RBPMS, SYNE2, ULK2, VCAM1, ZNF821, ZNF83, ZNF862

Down-regulated or lower (41):
AFF1, AGFG2, ANK2, APEH, ARID5B, ASIC2, ATG4B, B3GAT3, CACNA1I, CARMIL1, CCL5, CCR9, CHL1, CHMP3, CHMP6, CLCA2, CLCNKB, COL11A2, CREBL2, DR1, EHMT1, EML3, FMO2, GOLGA2, GUF1,
HADHA, HOMER2, JPT2, LINC01565, OPLAH, PAIP1, PLCB3, SH3BP5, SLC5A6, SMC4, ST6GAL1, TIPARP, TUBB6, ZNF10, ZNF148, ZNF586
